Organism: Homo sapiens
Source: Enrichr library LINCS L1000 Chem Pert
Set type: genes differentially expressed after treatment with a drug or compound
Resource: https://clue.io/

Up-regulated or higher (28):
ZYX, GPRASP3, NPHP4, ISG20L2, AURKA, PPP2R5B, BMP3, EXT1, HHLA1, ATP6V0A2, ZNF839, ABCC8, NRF1, ZZEF1, ABCC6, FUT6, RPS16, HIF1A, RRP1B, RETREG2, ZPBP, GM2A, ZSCAN12, CAPN6, PIK3R3,
DPT, KRT84, CPNE6

Down-regulated or lower (44):
BBS7, TMEM258, ATP2A2, HNRNPH2, BLK, ZSCAN18, ANKRD12, SYNGR3, CCDC33, XPNPEP2, BNC2, PPP1R17, CD81, APOC4, DUSP4, GNG5, ZWILCH, ALDOB, RPAP1, DHRS2, ZSCAN5A, PTGER4, CACNA1I, FOSL1, CLN3,
APEH, CCHCR1, BICD1, CCDC91, IGHM, CCDC40, METRN, RAB27A, SCRN1, EP300, ZDHHC6, ASGR2, ZSCAN2, ZSWIM1, ATG12, KYAT3, BRCA2, KAZALD1, RAI14

Set: CPC014 PHH 24H-BRD-K75081836-10.0
